Organism: Homo sapiens
Source: Harmonizome dataset Tahoe Therapeutics Tahoe 100M Perturbation Atlas
Set type: drug perturbation
Association: gene-drug perturbation associations by differential expression of gene following drug perturbation
Measurement: gene expression by RNA-seq

Increased expression (100):
COL6A3, VEGFA, MYH9, FN1, PLEC, TRIO, SMAD3, EXT1, FNDC3B, COL5A1, FTH1, CD44, COL7A1, DOCK5, ATP13A3, ST3GAL1, WWTR1, SPTBN1, EEF2, HIVEP2, EEF1A1, STAT1, SHB, CALR, KLF7,
MICAL2, FAT1, PTK2, UBR4, DPYSL3, LOXL2, PPFIBP1, AXL, TNS1, KCNMA1, RUNX1, CAMTA1, CDH13, NAMPT, RERE, FLNB, SEPTIN9, TNIP1, FAM20C, CEMIP, ICAM1, ARRDC3, ITGA2, RASA2, SPSB1,
PDIA5, ITGB1, VPS13B, NDEL1, TPM3, MYO9B, PDE10A, GFPT2, FMNL2, PUM2, MSN, LHFPL2, DYNC1H1, MACF1, NBAS, STAT3, KLC1, ZNF451, HOOK2, OSMR, KMT2E, PTPN12, SFPQ, ANO6, CTNND1,
RASA3, HSPA8, NR3C1, FLNA, GRB10, ZMIZ1, SMURF1, AFAP1, ELL2, MAP4K4, ARFGEF1, UAP1, YEATS2, ADAM17, PGM3, HNRNPA2B1, ANKRD36, OGA, BRD2, NFE2L1, NUMB, SPAG9, SLC7A2, ANKRD11, AGFG1

Decreased expression (100):
GAPDH, VIM, MT2A, TMSB10, NDRG1, IGFBP3, TIMP3, FTL, SERPINE1, COL1A1, HSP90B1, SPARC, TGFBI, IER3, COL1A2, TPM4, LGALS1, LOX, HSPA5, ENO1, RPL35A, RPS8, RPS6, RPS19, EIF1,
S100A9, RPLP2, TMEM158, PTMA, LDHA, RPS3, TPT1, RPL23, RPL8, IFI6, RPL36, RPL12, RPL37A, RPL18, S100A10, CXCL8, RPL28, RPL19, RPS25, MARCKS, VCAN, RPL11, RPS13, RPL32, NKAIN3,
UQCRB, RPS12, PSD3, PFN1, CALD1, MTDH, IFITM3, RPS23, SH3BGRL3, RPS14, LIMS1, S100A6, LMAN1, CAVIN1, RPL5, RPLP1, RPS11, RPL34, ADM, RPS27A, RPS5, GBE1, RPL31, ZBTB20, SERPINE2,
UBC, RPS16, RPL26, GNAS, RPS21, HLA-B, CALM1, EGR1, MT1X, ADAMTS6, PSMA7, FAM162A, GARS1, ITPR2, RPS17, VDAC1, RPL15, RPL37, CYB5R3, PDIA6, YWHAZ, RPS24, RPS29, PDIA3, PGK1

Gene set: Eplerenone_HS-578T
Eplerenone perturbation in HS-578T cell line (Tahoe Therapeutics)
